Organism: Homo sapiens
Source: CM4AI KOLF21J CRISPRi Gene Perturbation Atlas, Harmonizome

Up-regulated genes (220):
AADACL4, ACOX2, ADAT2, ADGRE5, ALAS2, AMDHD1, AMFR, AMPD1, ANKRD55, ANXA10, ARFGAP1, ARHGEF5, ARID4B, ARL5C, ARMCX3, ARMCX5-GPRASP2, ASCL2, ASNS, AXDND1, BARX1, BEX4, BIRC3, BMP3, BRDT, BTNL8,
C11orf96, C13orf46, C1orf116, C1orf185, C5AR2, CALR3, CATSPERH, CCL17, CCNY, CD33, CD68, CDC45, CDH19, CFAP97D1, CHADL, CHRNB2, CIST1, CLDN12, CLDND2, CNTRL, COQ10A, CPLX1, CTF1, CTSS, CTXND1,
CXCL13, CYP2C19, DBH, DECR1, DENND6B, DGCR6, DLX3, DMRT1, DMTN, DUOX2, DUOXA1, ECM1, EEF2KMT, EGR2, EID3, EMP1, ENDOU, ENOSF1, ENPP3, EP400, ERVV-1, EXOC3, EXOC7, FAM187B, FCER1G,
FCMR, FGD2, FOXRED2, GARIN1A, GARIN6, GBP1, GDF15, GEMIN5, GIMAP7, GLRA3, GLRB, GMNC, GOLGA6B, GPR82, GPR85, GREM1, GREP1, GRIA2, HERC5, HRH1, HUS1B, IFT88, IL17D, IL33, IL5,
IRX5, ITGAM, ITGB3, KANK2, KAT2B, KCNK3, KCNV1, KHDC1L, KLHL6, KRT15, LHFPL7, LHX2, LMOD2, LOX, LTF, LURAP1L, LYPD5, MACF1, MAG, MAGEA12, MAP2K6, MAP4, MFAP2, MRC1, MTTP,
MUC13, MYH7B, MYOM3, MYOZ2, NFILZ, NFYB, NKPD1, NOC4L, NOL11, NOTCH2NLB, NPPB, NSD1, NUDT21, NYX, OLA1, OR2A14, OTP, PCYT1A, PDZRN4, PEX12, PF4V1, PFN4, PLCD4, PLEK2, PMP2,
POMT1, POU3F3, PRELP, PRR35, PSCA, PTGER4, PTK6, PTTG2, RAB17, RAD21L1, RAG2, RGS4, RHOH, RHOXF2, RPA4, RPS8, S100A2, SCG2, SCPPPQ1, SDR16C5, SDSL, SIGLEC7, SIM2, SLC10A5, SLC1A2,
SLC25A45, SLC49A3, SLC7A1, SMARCAL1, SMARCE1, SMIM36, SMIM43, SMS, SQOR, SRD5A1, STRAP, STRC, STX18, SYT2, TAL2, TBC1D24, TEX101, TFG, THEM5, THSD1, THTPA, TLR1, TMEM271, TMEM64, TMPRSS12,
TMPRSS4, TPH1, TPPP3, TRPC5OS, TTBK1, TTC1, TUBA4B, TXN, TXNDC15, UBE2U, UPK1B, ZAR1L, ZBED6, ZC2HC1B, ZNF33A, ZNF346, ZNF575, ZNF587B, ZNF596, ZNHIT1

Silenced gene: MRPS36
